# RAN-14B

Organism: Homo sapiens
Source: Enrichr library LINCS L1000 Chem Pert Consensus Sigs
Set type: genes differentially expressed after treatment with a drug or compound
Resource: https://maayanlab.cloud/sigcom-lincs/#/Download

Up-regulated or higher (246):
CTSC, HOXD3, RECQL, MXRA5, MAP4K4, HMGCS1, SLPI, HSD11B2, AOC1, TOR1A, MGAT2, USP22, MERTK, NDUFB8, PDGFC, TATDN2, F2R, CYBA, COL5A2, MUC16, KLK7, LUM, CLDN10, GALNT6, RAP1B,
PLLP, APOH, ARHGEF40, TMEM97, TCIM, STK10, MRPL23, MKKS, PLEKHA5, NINL, UQCRH, CPM, ADH5, SPINK5, QPCT, IL1B, MMP1, BRD2, GULP1, SCGB2A1, DZIP1, VCAN, EIF1AY, GRP, RBP1,
OXA1L, KLK11, ERGIC2, RNF167, CIAPIN1, CRCT1, IFI16, LRRC15, KRAS, NINJ2, GGH, INTS6, IRAK3, KRT15, KRT5, ZMIZ1, ETNK1, MRPS16, BPHL, NRN1, THBS1, FERMT1, BIN1, C2CD5, KDM6B,
TSPYL5, SLC47A1, SLC20A1, PTH1R, AMIGO2, CDC45, RRS1, PAH, ATP5MC2, MSLN, CLDN1, GTPBP8, TBC1D9, LTBP2, PRPS2, IGF1, INSR, OLFM1, FGG, ZCCHC24, PDZK1, PTGES, CIAO3, PI3, WT1,
BAD, LYPLA1, TPSAB1, STEAP1, GPX7, CDKN1B, GAS1, ADGRG2, CCN2, ZBED2, COL11A1, FAP, AQP3, ECHDC3, TFPI2, CYP24A1, SLCO4C1, TRMT112, EYA2, NFATC4, BTG2, STX1A, TACSTD2, PHKG2, TOP1,
FASTKD1, SLC26A2, FBXO11, RASL11B, FRZB, LAMC2, TSPAN4, ASB9, CEACAM5, CES1, NDC80, NAB1, SQLE, DCPH1, TNS3, CRK, ATP6V1B1, ASPN, COX6B1, FGFBP1, HOXD1, TUBA4A, NPY1R, MNAT1, MRPL15,
STXBP2, CEBPD, LRRC17, TMSB15A, HPGD, PPIF, PTGER2, DEPTOR, CLEC11A, ATF5, SCAND1, MMP11, COL10A1, UBE2G2, GAS6, RPS4Y1, MAGED2, PNN, KDM5D, ALDH8A1, CTSW, IL27RA, DEFB1, BTG3, RUNX1T1,
CLIC5, ATP5ME, CXCL12, FGB, RAC2, CPNE1, TMEM41B, OGDHL, ALDH1A1, ASRGL1, NRIP1, BCL10, ALB, WDR26, SPON1, BRD4, EIF4A1, PHLDA1, WFDC2, VDR, CYTL1, IL6R, IL2RG, CST1, JAM3,
UGT2B28, FHOD3, FLRT3, AREG, COMP, G0S2, SERPINA5, CYP4B1, INHBA, S100A11, DDX3Y, ESR1, SPRR2B, SPINK1, GOLT1B, POSTN, HMGN3, CMAS, MAMLD1, FMO1, ZNF185, ELF3, SLC1A1, SLC39A4, EHD3,
PRSS21, TXLNA, SGCE, POGLUT2, CA12, BLCAP, COG2, CORO1A, SCNN1A, PHYH, KRT14, MMP10, ASS1, MAFB, GAPDH, NID1, PAEP, RAP2A, MAL, SERPINA1, BGN

Down-regulated or lower (243):
ABCA2, ABLIM1, ACLY, ACSL1, ACTC1, ACTG2, ADA, ADAM9, ADAMTS1, ADM, AHCYL1, AIM2, AKR7A2, AKR7A3, ANOS1, ANXA10, AQP4, ARID5B, ASNS, ASXL2, ATG3, ATP1A2, ATP5PD, ATP8A1, ATP9A,
BANK1, BLNK, CA11, CA2, CA9, CAV2, CCDC86, CCL8, CCNB1, CDK2AP1, CEMIP, CFD, CHI3L1, CHI3L2, CHN1, CHST2, CLCA4, COG5, COL4A5, COL9A3, COLEC12, COXFA4L2, CRYAB, CTNNA1, CTSG,
CXCL10, CXCL11, CXCL9, CYB5A, CYBB, DDIT4, DDR2, DEFA4, DEK, DEPP1, DES, DHRS3, DLG1, DMXL2, DOCK9, DSP, DST, DSTN, DUOX2, EGLN3, EIF4G1, ENG, ENO2, ENOPH1, ENPP4,
EPB41L4B, EPHA3, EXT1, FABP5, FASN, FHL1, FIG4, FOXF1, FRY, FTH1, FTO, FUCA1, FZD5, G6PD, GAL, GALNT12, GALNT7, GAP43, GBP2, GCLM, GLUL, GPM6A, GPNMB, GPR37, GSN,
HEBP2, HHEX, HIRA, HK2, HLA-C, HLA-DMA, HLA-DOB, HLA-F, HLA-G, HMGB2, HOPX, HOXB6, HSD11B1, HSPA8, IL6, IMPA2, IRF8, IRS2, ITGA7, KCNJ2, KLF9, KRT18, LAMA4, LAT2, LBP,
LEPR, LIMCH1, LITAF, LMNB1, LMO3, LOXL2, LRIG1, LSM5, LTF, LYST, LYZ, MAGEB2, MAOA, MAP3K5, MAP7, MBOAT7, MGP, MICALL1, MLLT11, MOCOS, MS4A1, MT1M, NAMPT, NBPF10, NEFM,
NES, NLGN4X, NMB, NNMT, NR1H2, NUPR1, OMG, PBX3, PCSK1, PDE10A, PDE4DIP, PDE8B, PEA15, PFKFB3, PFKP, PGD, PI4KA, PIEZO1, PLA2G2A, PLIN2, PLOD1, PMP22, POLD4, PRC1, PRKACB,
PRKAR2B, PRPSAP1, PSAT1, PSMB9, PTK2, QDPR, RAB23, RARRES1, RCAN2, REG1A, REG1B, REG3A, RFNG, RGS4, RGS5, RHOB, RNASET2, RNPEP, RRAS, RTN1, RTN2, RUBCNL, S100A10, S100A8, SAP30,
SASH1, SCD5, SCG2, SCRG1, SCYL2, SDC2, SELENOP, SELL, SERPINI1, SH3YL1, SLC1A2, SLC2A5, SLC4A4, SNX10, SOD2, SOD3, SORL1, SPARCL1, SPINK2, STMN2, STX3, SYNM, TACC1, TALDO1, TARP,
TBC1D9B, TCL1A, TENT5A, TF, TIMELESS, TJP2, TKT, TLR4, TMEM14A, TMEM47, TNFRSF21, TP53BP2, TPD52L1, TRAF3IP2, TRIP6, UBE3C, UNC13B, ZNF43
